alfaxalone-6514
Homo sapiens, Harmonizome dataset CMAP Signatures of Differentially Expressed Genes for Small Molecules

Set type: small molecule perturbation
Association: gene-small molecule associations by differential expression of gene following small molecule perturbation
Measurement: gene expression by microarray

Increased expression (99):
EML2, HES2, PLEKHG3, HOXA7, PPIL2, PPARA, ABHD17B, LPAR4, CTDP1, MBD3, OXCT2, PI4K2A, NR1H4, PDLIM3, TENT5C, ITGB3, SLC35C1, ALDH3A1, EDA, PKP1, TCF20, CAMKV, SPTBN5, MSI1, OAS1,
SYNJ2, ERO1B, ERC1, LDLRAD4, FHL1, PAK4, ACTN2, LILRB3, FGF2, CHRNG, SLC30A3, GLS, FBXO41, CHST3, ULBP1, MST1, ARC, DENND1C, ADAM15, ZFTRAF1, IRF4, KLHL29, MYO1B, ZNF318, DENND3,
NUDCD3, PRELID3A, PROX1, CALD1, FGA, MAX, RGS6, RCAN1, CCDC81, SRC, SBF1, LAMA4, CCL23, GNG13, GZMK, XRCC4, CFAP410, COL8A2, TAPBP, MSR1, AJAP1, WDR62, TUBA3C, DTNA, AK2,
PMFBP1, SEMA7A, ARHGEF10, CYP2A6, NR5A2, PCDHB13, N4BP2L1, WFDC2, NHERF2, CFAP69, G3BP1, TLK1, VAMP2, RARG, CD1C, ANK1, CA4, ARL2BP, SLC24A3, OR6A2, NOD2, HP1BP3, FDPS, COL6A1

Decreased expression (99):
CLDND1, ITPKB, SLC46A3, MRPL44, IGBP1, NXPH4, ACTL8, MUC3A, AZI2, CNKSR1, ADAP2, KLHL25, SCHIP1, STON1, MBTPS2, STYK1, CUEDC1, SAYSD1, MAP3K1, NKAIN1, SYCP2, ADM, MXD3, PEX26, ELP3,
GNG4, DOC2A, TSPAN2, CYP26A1, RPGRIP1L, SPINK4, C5AR2, SYBU, RASA2, PPP4R3B, CIRSR, SCUBE2, ZSCAN26, LENEP, RNF122, DFFB, GPRIN2, PDE6B, AOX1, CHML, CLCN5, FBXO22, CNN2, SAV1, PLEKHO2,
EAF2, EEF2KMT, PLD2, F8, DHX8, ERI3, CCP110, PGAP1, LLPH, APLP1, LRRC8E, ITGA6, CCDC85C, MAGI1, BIRC7, VIM, LIME1, UPP1, XRCC3, STAG3L4, PCK1, FAM120C, RNF126P1, SGPP1, PMCH,
STIM1, SMPDL3B, HIVEP3, GRTP1, PLCB3, BMAL2, NALF1, HOXA4, SREK1IP1, NACA2, SECTM1, ZNF586, ARID4A, ONECUT2, SCAI, FBXL6, KLHL12, CACNA2D2, LTBP2, ASPHD1, SKIC2, HIRA, MAST3, TINF2
